Set: BRD-K97052218
Species: Homo sapiens
Database: Harmonizome dataset LINCS L1000 CMAP Chemical Perturbation Consensus Signatures
Set type: small molecule perturbation
Association: gene-small molecule associations by differential expression of gene following small molecule perturbation
Measurement: gene expression by L1000 assay

Increased expression (221):
RPL39L, FIS1, BCL7B, PRCP, MELK, TUBGCP3, RBX1, RAG1, SRPK2, STEAP1B, DRAP1, IGF2BP3, POT1, KNTC1, AKR7A2, CCL13, RINT1, TRPV6, YEATS4, NECAP2, DDT, SRI, NUP205, MACROH2A1, ASB7,
PTCD1, ZWILCH, TEX30, CHST11, CENPI, TBL2, NIPSNAP2, MPC2, JAK2, DENND4C, UQCR11, KIF18A, TRIP4, BET1, MOCS2, CHAF1B, ALX1, CENPN, TINF2, TMEM134, MYL6, PRPF39, MED27, SDHAF3, CTLA4,
TMED3, SFRP1, ZKSCAN5, MORN1, CDH22, SOAT1, LGALS9, CBY1, DGKG, HEATR3, WDR70, SYCP2, TRMT2B, NUP107, MAPKAPK5, SMCHD1, UPF3A, MARCHF7, ELP4, DUS4L, SPEG, CT62, HAUS5, POLQ, GPR37,
DSN1, TFEC, SLC38A6, TRMU, NUDT11, DRC9, DCAF6, ARHGAP21, MTMR1, ABCC10, ZDHHC17, SEMA6C, MAN1A2, ATP5MF, VPS35L, RBL1, FERRY3, GSAP, METTL1, FANCI, CD2AP, LMAN1L, LAMTOR3, SCN3A, PGGT1B,
ZNF292, TUBBP5, CPEB1, HTN1, GTPBP2, TSFM, HPRT1, TESC, ICE2, NSUN3, APOBEC3B, SLC25A40, GOLGA6A, PIK3C3, TAF4, CCNT2, LINC00472, TRNAU1AP, ACADS, ELF2, CD28, BMP2K, CXCR3, SLC35E3, MORF4L1,
NDN, GLIPR1, OARD1, MPG, NDUFB2, SAXO6, COPS6, ROM1, CEP350, RFC4, VEZT, PRRG4, OLAH, NCKAP1L, BRCA2, RAB3GAP2, ZNF652, HPF1, NSMCE4A, CDC7, DBF4, ABHD18, ZNF143, ABCG2, TUSC3,
HEMK1, AOC4P, FIRRM, KCNN2, LTN1, NXT2, MTNAP1, REPIN1, TAPBPL, CDK2AP1, MIS12, CENPM, KRIT1, NEIL3, PMF1, LYRM2, NT5C2, RAD51AP1, NAA40, RMI1, COQ3, SLC4A4, PRIM1, ATM, CUL5,
BBS4, POLE2, GINS1, DCK, WWOX, CLCN1, NDUFA5, COLEC12, ADSL, IGFLR1, NSL1, DNPH1, RPL17, MAPK1, LAMTOR5, ACTR3B, DMXL2, DRG1, INKA2, TRAPPC2L, SLC25A36, PDIA2, PMM1, SNX2, CASD1,
LRRC1, MPP1, THUMPD1, KIF23, IFT52, SLC29A1, BIRC7, LDHB, NAIP, PLA2G4A, MRPL40, GNG10, IREB2, CNTLN, YTHDF1, ENOSF1, NCOA4, CXCL11, POLR2F, MRTFB, MED20

Decreased expression (229):
BIRC5, RPIA, MTDH, GALNT10, S100A13, SH2B2, NUP62, WAC, ALDH7A1, TBC1D17, PTDSS1, RAB17, PABPC3, MYH7B, KRT23, SPTBN1, CEACAM5, NCDN, NUDT3, SYNGR1, GPR35, THAP4, FANCA, PYGB, NEBL,
SYBU, EPHB3, TRIM26, RGS3, SEC14L1, TFE3, RNF39, CNOT3, SNRNP200, OTUB2, ABCB4, FUT6, FTO, CREB3L1, ADGRA2, ASAP3, ATP1A1, COL1A1, PPP2R1A, SUPT6H, DDX41, CEMIP2, SNED1, TMEM74B, STK25,
DNTTIP2, IRF2BP1, TMEM259, EPAS1, SHOX, CHST15, SCNN1A, IFITM1, KDM4A, THY1, MAPT, MISP, RARG, PRPF31, TNIP1, PAPSS2, SMARCAL1, CALHM2, HAL, THBS1, NUAK1, ZMAT4, UQCRB, RBMY2FP, KCMF1,
CCN2, CERS6, FMO2, GOSR2, HSP90B2P, HP, PCK2, MMP10, GRK5, RBCK1, CCL20, NKAIN1, ITGB5, TEX261, PLXNB1, ARG1, TUBG1, FSHR, HDAC6, CHST3, CACNB3, MRC2, HTR3B, COL1A2, ZC3H3,
IFITM2, EHMT2, PPP6R1, ABCC8, UBE2M, TMEM214, DHX34, EPS8L2, SOWAHC, HBB, ARHGEF11, CTIF, PLXNA1, PRG3, RET, FZD8, CC2D1A, GNA14, GFOD2, ULK4, STX1A, UBTF, FOSB, MATN3, PLEKHH3,
CALCRL, ITPR3, SGSM2, LIF, IQSEC1, EPS8L3, LRP4, SLC26A6, SHROOM2, ENG, RHBDF2, TIMCC, TACR3, NIPAL3, PIGR, EGR3, ZNF706, MED12, TFF3, SUPV3L1, AZIN1, CLTB, INSL3, CYTH2, SERPINE2,
IL19, PLIN2, DNAJB12, LRP5, ADGRE3, EPB41L2, BTBD18, SLC24A2, TUBA4A, OR2S2, AOC1, MGAT5, SERPINH1, GADD45A, GPR50, ILRUN, SERPINA1, FUT3, ROS1, NID1, COX6C, NFE2L1, GUCY2C, CAVIN2, FAM110B,
JAG2, GALNT6, DOCK6, PTPN4, MLPH, CHD7, POLR2K, ANP32E, PDPR, CIZ1, IL20RA, IMMT, PCSK7, ARHGEF5, HDLBP, SDC1, DBN1, ZNF550, CHST7, FBXL6, TSPO2, FOXRED2, SPRY4, ASCL2, TRIM28,
CES1, CLPB, LINC00574, MAPRE3, SLC6A6, RUNX1, NDOR1, CHAD, SMC1A, SMG6, LAMB2, PTPN14, UPF1, PELI1, COL6A3, IRX5, TNFRSF1B, GPR68, RORA, AGBL5, MPZL1, RNF103, HMGCS2, CTSD, PTPN21,
DHCR24, AGR2, CLSTN2, RHOD
